# Clonidine (hydrochloride)_SW1417

Organism: Homo sapiens
Source: Harmonizome dataset Tahoe Therapeutics Tahoe 100M Perturbation Atlas
Set type: drug perturbation
Association: gene-drug perturbation associations by differential expression of gene following drug perturbation
Measurement: gene expression by RNA-seq

Clonidine (hydrochloride) perturbation in SW1417 cell line (Tahoe Therapeutics)

Increased expression (100):
- ABTB2 (ankyrin repeat and BTB domain containing 2)
- PPP1R15A (protein phosphatase 1 regulatory subunit 15A)
- PLEC (plectin)
- HSPA5 (heat shock protein family A (Hsp70) member 5)
- HNRNPA2B1 (heterogeneous nuclear ribonucleoprotein A2/B1)
- MYH9 (myosin heavy chain 9)
- HNRNPH1 (heterogeneous nuclear ribonucleoprotein H1)
- IFRD1 (interferon related developmental regulator 1)
- HSP90B1 (heat shock protein 90 beta family member 1)
- VCL (vinculin)
- HSP90AA1 (heat shock protein 90 alpha family class A member 1)
- SMAD3 (SMAD family member 3)
- ANKRD11 (ankyrin repeat domain 11)
- DSPP (dentin sialophosphoprotein)
- TPT1 (tumor protein, translationally-controlled 1)
- FLNA (filamin A)
- APLP2 (amyloid beta precursor like protein 2)
- CTBP2 (C-terminal binding protein 2)
- HSPA8 (heat shock protein family A (Hsp70) member 8)
- HIVEP2 (HIVEP zinc finger 2)
- MYO1E (myosin IE)
- TUFT1 (tuftelin 1)
- SMURF2 (SMAD specific E3 ubiquitin protein ligase 2)
- HSP90AB1 (heat shock protein 90 alpha family class B member 1)
- SHB (SH2 domain containing adaptor protein B)
- RALY (RALY heterogeneous nuclear ribonucleoprotein)
- CSNK1A1 (casein kinase 1 alpha 1)
- HNRNPA1 (heterogeneous nuclear ribonucleoprotein A1)
- CEMIP2 (cell migration inducing hyaluronidase 2)
- SLC12A2 (solute carrier family 12 member 2)
- ZSWIM6 (zinc finger SWIM-type containing 6)
- CUL3 (cullin 3)
- RPLP1 (ribosomal protein lateral stalk subunit P1)
- TNFRSF21 (TNF receptor superfamily member 21)
- STX3 (syntaxin 3)
- FAM107B (family with sequence similarity 107 member B)
- GFPT1 (glutamine--fructose-6-phosphate transaminase 1)
- SAMD4A (sterile alpha motif domain containing 4A)
- RBM39 (RNA binding motif protein 39)
- ARHGAP26 (Rho GTPase activating protein 26)
- DDX5 (DEAD-box helicase 5)
- AFDN (afadin, adherens junction formation factor)
- MAN1A1 (mannosidase alpha class 1A member 1)
- DSCAM (DS cell adhesion molecule)
- EXT1 (exostosin glycosyltransferase 1)
- RABGEF1 (RAB guanine nucleotide exchange factor 1)
- CD55 (CD55 molecule (Cromer blood group))
- ASPH (aspartate beta-hydroxylase)
- AKAP12 (A-kinase anchoring protein 12)
- YAP1 (Yes1 associated transcriptional regulator)
- SPTBN1 (spectrin beta, non-erythrocytic 1)
- ARIH1 (ariadne RBR E3 ubiquitin protein ligase 1)
- CEMIP (cell migration inducing hyaluronidase 1)
- RPL23 (ribosomal protein L23)
- KHDRBS3 (KH RNA binding domain containing, signal transduction associated 3)
- DDX3X (DEAD-box helicase 3 X-linked)
- DOCK4 (dedicator of cytokinesis 4)
- PPP6R3 (protein phosphatase 6 regulatory subunit 3)
- INTS6 (integrator complex subunit 6)
- EIF3A (eukaryotic translation initiation factor 3 subunit A)
- SPTAN1 (spectrin alpha, non-erythrocytic 1)
- ACTN1 (actinin alpha 1)
- DYRK1A (dual specificity tyrosine phosphorylation regulated kinase 1A)
- MED13L (mediator complex subunit 13L)
- TJP1 (tight junction protein 1)
- BRD2 (bromodomain containing 2)
- HUWE1 (HECT, UBA and WWE domain containing E3 ubiquitin protein ligase 1)
- LIMS1 (LIM zinc finger domain containing 1)
- HSPH1 (heat shock protein family H (Hsp110) member 1)
- SQSTM1 (sequestosome 1)
- GNAS (GNAS complex locus)
- ATP2B1 (ATPase plasma membrane Ca2+ transporting 1)
- TBC1D8 (TBC1 domain family member 8)
- DNAJB6 (DnaJ heat shock protein family (Hsp40) member B6)
- PTPN1 (protein tyrosine phosphatase non-receptor type 1)
- XRN2 (5'-3' exoribonuclease 2)
- NCEH1 (neutral cholesterol ester hydrolase 1)
- USP53 (ubiquitin specific peptidase 53)
- GOLGB1 (golgin B1)
- CTNND1 (catenin delta 1)
- KDM3A (lysine demethylase 3A)
- PTPRJ (protein tyrosine phosphatase receptor type J)
- KTN1 (kinectin 1)
- UBR4 (ubiquitin protein ligase E3 component n-recognin 4)
- ANKHD1 (ankyrin repeat and KH domain containing 1)
- USP9X (ubiquitin specific peptidase 9 X-linked)
- TSC22D2 (TSC22 domain family member 2)
- RPL35A (ribosomal protein L35a)
- RPS6 (ribosomal protein S6)
- MAPK8 (mitogen-activated protein kinase 8)
- NPTN (neuroplastin)
- OGT (O-linked N-acetylglucosamine (GlcNAc) transferase)
- JUN (Jun proto-oncogene, AP-1 transcription factor subunit)
- POLR2A (RNA polymerase II subunit A)
- PDIA5 (protein disulfide isomerase family A member 5)
- DCBLD2 (discoidin, CUB and LCCL domain containing 2)
- ZFAND3 (zinc finger AN1-type containing 3)
- FUS (FUS DNA/RNA binding protein)
- CCNYL1 (cyclin Y like 1)
- RPS27A (ribosomal protein S27a)

Decreased expression (100):
MAML2, FTH1, MACC1, EHBP1, GPRC5A, IMMP2L, DLG1, PABPC1, GAPDH, ZBTB20, SCD, EGR1, LDHA, PPDPF, EXOC4, FRMD5, PERP, KDM7A, CDC42BPA, NFIA, FTL, ATP1A4, UBC, MGAT5, TMEM123,
CLDN4, AGAP1, MYOF, TBC1D5, SDK1, ITCH, PLSCR1, ZMYND8, PKP4, ESYT2, CMSS1, P4HA1, PATJ, PTBP3, LOC112694756, TMCC1, ITGB4, THOC2, NDRG1, AVL9, POTEF, FNBP4, CD74, NF1, PRELID2,
ZCCHC7, ANK3, PTK2, HIBADH, CUX1, HLA-A, ECT2, HMGA1, PHF14, SCAF11, GTF2IRD1, RHPN2, CYP2S1, ANXA2, DACH1, CCND1, TAF1D, ANKIB1, HDAC9, PTPN12, SEMA3B, FRAS1, MX2, SLC25A36, TCF12,
NR6A1, SLC38A1, TAX1BP1, ARL6IP1, EPB41L1, SNX9, CD2AP, INPP4B, CADPS, CD46, TOB1, ACTR2, RFX7, RPS13, ZKSCAN1, PTEN, MBNL1, CLDN3, ZNRF3, ZC3HAV1, APBB2, PPARG, MBNL2, SRRM3, ARL5B
